Dronedarone
Homo sapiens, Harmonizome dataset DeepCoverMOA Drug Mechanisms of Action

Link: https://pubchem.ncbi.nlm.nih.gov/compound/208898
Set type: drug perturbation
Association: gene-small molecule associations by differential expression of gene following small molecule perturbation
Measurement: protein expression by mass spectrometry

High expression (100):
- MYO3A (myosin IIIA)
- ZNF317 (zinc finger protein 317)
- PIP (prolactin induced protein)
- ZNF675 (zinc finger protein 675)
- SEMG2 (semenogelin 2)
- TERF2IP (TERF2 interacting protein)
- MT2A (metallothionein 2A)
- MT1L (metallothionein 1L (pseudogene))
- RFFL (ring finger and FYVE like domain containing E3 ubiquitin protein ligase)
- MT1E (metallothionein 1E)
- MAFF (MAF bZIP transcription factor F)
- PER2 (period circadian regulator 2)
- LGALSL (galectin like)
- ABLIM3 (actin binding LIM protein family member 3)
- HECW2 (HECT, C2 and WW domain containing E3 ubiquitin protein ligase 2)
- CLCN5 (Cl-/H+ antiporter 5)
- COL12A1 (collagen type XII alpha 1 chain)
- B3GALNT1 (beta-1,3-N-acetylgalactosaminyltransferase 1 (Globoside blood group))
- SET (SET nuclear proto-oncogene)
- IGFN1 (immunoglobulin like and fibronectin type III domain containing 1)
- NFE2L1 (NFE2 like bZIP transcription factor 1)
- ZNF584 (zinc finger protein 584)
- PRELID1 (PRELI domain containing 1)
- CCN1 (cellular communication network factor 1)
- CCN3 (cellular communication network factor 3)
- OTC (ornithine transcarbamylase)
- IFRD1 (interferon related developmental regulator 1)
- ALDOB (aldolase, fructose-bisphosphate B)
- MSMO1 (methylsterol monooxygenase 1)
- HYKK (hydroxylysine kinase)
- CCNF (cyclin F)
- ODC1 (ornithine decarboxylase 1)
- PLD6 (phospholipase D family member 6)
- TFR2 (transferrin receptor 2)
- HSP90AB4P (heat shock protein 90 alpha family class B member 4, pseudogene)
- RPL26 (ribosomal protein L26)
- MCL1 (MCL1 apoptosis regulator, BCL2 family member)
- CENPP (centromere protein P)
- PRKCQ (protein kinase C theta)
- HMMR (hyaluronan mediated motility receptor)
- HAPSTR1 (HUWE1 associated protein modifying stress responses)
- PANK3 (pantothenate kinase 3)
- SLF1 (SMC5/6 complex localization factor 1)
- TLR3 (toll like receptor 3)
- RPS26 (ribosomal protein S26)
- MCM9 (minichromosome maintenance 9 homologous recombination repair factor)
- TOP2A (DNA topoisomerase II alpha)
- ABHD2 (abhydrolase domain containing 2, acylglycerol lipase)
- PRNP (prion protein (Kanno blood group))
- TIMM23B (translocase of inner mitochondrial membrane 23 homolog B)
- BAHD1 (bromo adjacent homology domain containing 1)
- MYH3 (myosin heavy chain 3)
- SLC30A1 (solute carrier family 30 member 1)
- DNAJC15 (DnaJ heat shock protein family (Hsp40) member C15)
- TRAF5 (TNF receptor associated factor 5)
- PBK (PDZ binding kinase)
- R3HDM1 (R3H domain containing 1)
- ATG2A (autophagy related 2A)
- PRXL2C (peroxiredoxin like 2C)
- ZNF616 (zinc finger protein 616)
- PABPC1 (poly(A) binding protein cytoplasmic 1)
- DIAPH3 (diaphanous related formin 3)
- HMGCR (3-hydroxy-3-methylglutaryl-CoA reductase)
- TTC39C (tetratricopeptide repeat domain 39C)
- CCDC170 (coiled-coil domain containing 170)
- TMED3 (transmembrane p24 trafficking protein 3)
- TM2D3 (TM2 domain containing 3)
- DEPDC7 (DEP domain containing 7)
- AMD1 (adenosylmethionine decarboxylase 1)
- KATNIP (katanin interacting protein)
- MELK (maternal embryonic leucine zipper kinase)
- CEP55 (centrosomal protein 55)
- ZNF431 (zinc finger protein 431)
- NKAP (NFKB activating protein)
- KIF1B (kinesin family member 1B)
- NR2F2 (nuclear receptor subfamily 2 group F member 2)
- DEAF1 (DEAF1 transcription factor)
- C1D (C1D nuclear receptor corepressor)
- CEP83 (centrosomal protein 83)
- COX16 (cytochrome c oxidase assembly factor COX16)
- CAMK4 (calcium/calmodulin dependent protein kinase IV)
- RPGRIP1L (RPGRIP1 like)
- YBEY (ybeY metalloendoribonuclease)
- CDC25C (cell division cycle 25C)
- CERK (ceramide kinase)
- RAB3B (RAB3B, member RAS oncogene family)
- SHPRH (SNF2 histone linker PHD RING helicase)
- NOL7 (nucleolar protein 7)
- ZNF430 (zinc finger protein 430)
- ELF4 (E74 like ETS transcription factor 4)
- BHMT (betaine--homocysteine S-methyltransferase)
- DPH5 (diphthamide biosynthesis 5)
- GPD1 (glycerol-3-phosphate dehydrogenase 1)
- B4GALNT1 (beta-1,4-N-acetyl-galactosaminyltransferase 1)
- NEDD8 (NEDD8 ubiquitin like modifier)
- NADK (NAD kinase)
- LPIN1 (lipin 1)
- KIF20B (kinesin family member 20B)
- ABHD15 (abhydrolase domain containing 15)
- AP5M1 (adaptor related protein complex 5 subunit mu 1)

Low expression (97):
HPS4, IKBKG, COL2A1, CNTLN, PSAP, DNAH5, STMN2, CDA, RUNDC1, CCDC158, CARHSP1, FTH1, NR4A2, ERICH5, WTAP, MED8, HPCAL4, STMN1, PXN, DDAH2, BAG3, B2M, BLOC1S3, PAFAH1B2, IGBP1,
SF3B4, HINT2, CALB2, PDCD5, SOD1, CD2BP2, PDRG1, TANK, FKBP14, TPM4, PPP1R14B, PAH, RCN1, JPT1, CD58, PSME1, ZNF524, LIFR, MCOLN1, CYB5B, IRGQ, IFT43, DFFA, ZYX, TMOD3,
AKT1S1, SUMF2, KITLG, CCS, HPCAL1, MLH3, RNF126, MPZL2, OPTN, SELENOF, VPS37A, S100A6, POLR2M, PEX14, TYMP, C1orf52, CDC37L1, PGRMC1, NAA38, SOD2, UBE2NL, FAM114A1, CDC26, NSFL1C, ACTBL2,
DNAAF2, ZC3H6, TOM1L2, HINT1, DERPC, SEPTIN7, LSM1, ZNF700, RXRG, TSSC4, SGTB, ATP5PD, PET117, HSPB1, PRKCSH, PON3, LRP10, TPM3, KHSRP, NDUFV2, ACY1, CSTF2T
